# metampicillin-2123

Organism: Homo sapiens
Source: Harmonizome dataset CMAP Signatures of Differentially Expressed Genes for Small Molecules
Set type: small molecule perturbation
Association: gene-small molecule associations by differential expression of gene following small molecule perturbation
Measurement: gene expression by microarray

Increased expression (98):
- ACOX2 (acyl-CoA oxidase 2)
- ANKMY1 (ankyrin repeat and MYND domain containing 1)
- ANKRD12 (ankyrin repeat domain 12)
- ANP32A (acidic nuclear phosphoprotein 32 family member A)
- AP1S1 (adaptor related protein complex 1 subunit sigma 1)
- AP2B1 (adaptor related protein complex 2 subunit beta 1)
- ARFRP1 (ARF related protein 1)
- ATP7A (ATPase copper transporting alpha)
- ATXN7L3B (ataxin 7 like 3B)
- B4GALNT1 (beta-1,4-N-acetyl-galactosaminyltransferase 1)
- BACH2 (BACH transcriptional regulator 2)
- BAX (BCL2 associated X, apoptosis regulator)
- BAZ1B (bromodomain adjacent to zinc finger domain 1B)
- CAMKMT (calmodulin-lysine N-methyltransferase)
- CCL20 (C-C motif chemokine ligand 20)
- CEP290 (centrosomal protein 290)
- CLPS (colipase)
- CSTF2T (cleavage stimulation factor subunit 2 tau variant)
- CTSZ (cathepsin Z)
- CWF19L1 (CWF19 like cell cycle control factor 1)
- DGCR11 (DiGeorge syndrome critical region gene 11)
- DPYSL3 (dihydropyrimidinase like 3)
- EML2 (EMAP like 2)
- EMP1 (epithelial membrane protein 1)
- EMSY (EMSY transcriptional repressor, BRCA2 interacting)
- EPHA1 (EPH receptor A1)
- F2R (coagulation factor II thrombin receptor)
- FDPS (farnesyl diphosphate synthase)
- FGF1 (fibroblast growth factor 1)
- GABBR2 (gamma-aminobutyric acid type B receptor subunit 2)
- GAL3ST4 (galactose-3-O-sulfotransferase 4)
- GPX2 (glutathione peroxidase 2)
- GRAMD4 (GRAM domain containing 4)
- H1-0 (H1.0 linker histone)
- HIRA (histone cell cycle regulator)
- HMOX1 (heme oxygenase 1)
- HOXA2 (homeobox A2)
- IFIT3 (interferon induced protein with tetratricopeptide repeats 3)
- INPP4A (inositol polyphosphate-4-phosphatase type I A)
- JPT2 (Jupiter microtubule associated homolog 2)
- KHSRP (KH-type splicing regulatory protein)
- KIFC1 (kinesin family member C1)
- KLK10 (kallikrein related peptidase 10)
- KMT5A (lysine methyltransferase 5A)
- KRIT1 (KRIT1 ankyrin repeat containing)
- LMNB1 (lamin B1)
- MAPKAPK2 (MAPK activated protein kinase 2)
- MAX (MYC associated transcriptional regulator X)
- METTL5 (methyltransferase 5, N6-adenosine)
- MINDY2 (MINDY lysine 48 deubiquitinase 2)
- MMP14 (matrix metallopeptidase 14)
- MMP3 (matrix metallopeptidase 3)
- MOCS1 (molybdenum cofactor synthesis 1)
- NR2F2 (nuclear receptor subfamily 2 group F member 2)
- OTUD4 (OTU deubiquitinase 4)
- PAPPA2 (pappalysin 2)
- PDK3 (pyruvate dehydrogenase kinase 3)
- PFDN6 (prefoldin subunit 6)
- PIGC (phosphatidylinositol glycan anchor biosynthesis class C)
- PIP5K1A (phosphatidylinositol-4-phosphate 5-kinase type 1 alpha)
- PKP3 (plakophilin 3)
- PLEKHO1 (pleckstrin homology domain containing O1)
- PPP3R1 (protein phosphatase 3 regulatory subunit B, alpha)
- PRPH (peripherin)
- PVR (PVR cell adhesion molecule)
- PXMP4 (peroxisomal membrane protein 4)
- RAB35 (RAB35, member RAS oncogene family)
- RABEP1 (rabaptin, RAB GTPase binding effector protein 1)
- RAD23B (RAD23 nucleotide excision repair protein B)
- RBM3 (RNA binding motif protein 3)
- REST (RE1 silencing transcription factor)
- RPH3AL (rabphilin 3A like (without C2 domains))
- RPL23AP32 (ribosomal protein L23a pseudogene 32)
- RPS6KB1 (ribosomal protein S6 kinase B1)
- SCD (stearoyl-CoA desaturase)
- SEMA3F (semaphorin 3F)
- SF3A1 (splicing factor 3a subunit 1)
- SIRT6 (sirtuin 6)
- SLC25A37 (solute carrier family 25 member 37)
- SLC39A7 (solute carrier family 39 member 7)
- SMPD2 (sphingomyelin phosphodiesterase 2)
- SOCS6 (suppressor of cytokine signaling 6)
- SOX13 (SRY-box transcription factor 13)
- SRRM2 (serine/arginine repetitive matrix 2)
- STAT1 (signal transducer and activator of transcription 1)
- SYNE1 (spectrin repeat containing nuclear envelope protein 1)
- TFG (trafficking from ER to golgi regulator)
- TGFA (transforming growth factor alpha)
- THRAP3 (thyroid hormone receptor associated protein 3)
- TM2D1 (TM2 domain containing 1)
- TRIM14 (tripartite motif containing 14)
- TSC22D4 (TSC22 domain family member 4)
- URB1 (URB1 ribosome biogenesis factor)
- USF2 (upstream transcription factor 2, c-fos interacting)
- XAF1 (XIAP associated factor 1)
- ZFYVE9 (zinc finger FYVE-type containing 9)
- ZHX3 (zinc fingers and homeoboxes 3)
- ZNF14 (zinc finger protein 14)

Decreased expression (99):
CPEB1, FLVCR2, AOPEP, RUFY2, LRRC37A3, DUSP8, CUEDC1, RNPEPL1, DECR2, COBL, SNPH, PDGFD, USP5, UBQLN4, DDX54, ARHGEF10L, PAN2, CLEC2B, FBXL7, PRSS53, BAHD1, ITGA10, EEF2KMT, MVP, STAG3,
LOC100272216, GPR4, ZNF137P, EN1, TFAP4, KBTBD4, TRPV1, RGL1, EFNA4, SLC35F6, S1PR1, WNT7A, PAQR6, LRP2, TPCN1, CACNA2D2, TRMU, APBB3, DBF4B, ZNF134, STAG3L1, FURIN, RUSC2, ACYP2, CMKLR2,
POMT2, CYP27A1, MPP3, ALPK1, KATNIP, C1QTNF1, ZNF862, CAMTA2, IRAK4, WARS2, CORO1A, CARD8, CIDEC, PRR7, MED15, ZNF205, CCDC85C, ZFYVE16, BMERB1, SETD6, XPNPEP3, ACTR8, RABL6, BCL11B, KIAA0894,
LDAF1, ENTPD5, PITPNM1, TPK1, CDK3, PPBP, CAPN15, DNAJA4, TBC1D19, PLEKHO2, ZNF141, PC, FOXC1, SH3BGR, ZNF264, ZNF350, TMEM53, ZNF180, VPS35L, ARL14, SMARCD3, ARHGAP45, CORO2A, DMBT1
